Organism: Homo sapiens
Source: Harmonizome dataset NIBR DRUG-seq U2OS MoA Box Gene Expression Profiles
Set type: drug perturbation
Association: gene-drug perturbation associations by differential expression of gene following drug perturbation
Measurement: gene expression by RNA-seq

Increased expression (3):
- GAPDH (glyceraldehyde-3-phosphate dehydrogenase)
- RPL41 (ribosomal protein L41)
- RPS9 (ribosomal protein S9)

Gene list: BF-53-AT13_0.1uM
Dose=0.1uM, 8-chloro-N-(4-(methylcarbamoyl)pyridin-2-yl)spiro[chroman-2,4'-piperidine]-1'-carboxamide, scd inhibitor targeting SCD (Novartis, 46913826)
Link: https://pubchem.ncbi.nlm.nih.gov/compound/46913826
